# Fgf20-Regulated Supporting Affinity Purification GSE148380 1

Organism: Mus musculus
Source: Enrichr library RNAseq Automatic GEO Signatures Mouse
Set type: genes differentially expressed between conditions of a GEO RNA-seq study

Up-regulated or higher (250):
Tnfrsf11a, Atoh1, Trib1, Pkp2, Cdk2ap1rt, Rfng, Prickle4, Dhcr24, Tox3, Jph1, St3gal5, Phtf1, Slc5a7, Ttc9, Sptb, Sap25, Rragd, Clic6, Adamts14, Gm10136, Gpatch2, Lrp8, Gm9938, Larp1b, Fbxl20,
Rps6ka1, Bloc1s3, Vamp2, Emx2, Fem1a, Mast3, Clec2l, Epop, 1110032F04Rik, Spry4, Hmga2, C130074G19Rik, 2810408A11Rik, Gm12879, Rasgrp1, Ildr1, Galnt2, Slc35g1, Tcfl5, Sema5b, Itsn2, Sav1, Zfp609, Zswim5, Gpr135,
Foxf2, Mark4, Lrrc71, Rasgrf2, Ccdc92b, Klhdc7a, Dact3, Syt17, Rnf152, Tecta, Mllt6, Kmt2a, Tbc1d2, Utp14b, Ankrd13b, Tcf7, Lsm11, Myo1h, Samd1, 2610042L04Rik, Mlxip, Zdhhc21, Smarcd1, Miga1, Ssc4d,
Akap7, Gprin3, Srrd, Rflnb, Srsf3-ps, Zxdc, Jph4, Rnf215, Tmem252, H2-T27, Atp1b1, Gm14648, Mvb12b, 2900026A02Rik, Ryk, Maneal, Gm7993, Aven, Man1c1, Ppp3cc, Impg2, Rnf168, Gm10401, Cecr2, B3gnt9,
Cyth2, Gvin2, Uba52-ps1, Lfng, Spred3, Mapk8, Amy1, Hira, Ksr1, Cntf, E130308A19Rik, Frmd5, Chmp4b, Snip1, Mapkapk5, Cdkn2c, Rassf10, Cdr2, Setd6, Grb14, Rspo2, Magi3, Pnoc, Rab15, Acbd6,
Awat2, Cables2, Ttc41, Fam20a, Pura, Dlc1, Fam131b, Fiz1, Trpc3, Tac1, Ttll10, Zfp467, Bcl2l2, Ppp2r5e, Urah, Gm9797, Chuk, Cmya5, Pam16l, Syn1, Gm266, CCL21C, Mal2, Rab19, Tectb,
Prrt2, Kif1c, Bend6, Spock1, Hgsnat, Spint1, Tm7sf2, Lrrc8d, Gm16867, Ddx6, Galnt11, Ccdc3, Sox10, Tent5b, Arhgap27, Pdf, Kctd13, Gm8250, Limch1, Prl8a1, Synrg, Nyap1, Samd10, Cep85l, Mapk12,
Nos1ap, Hr, Kcnk6, Fmnl1, Ahr, Hsd17b8, Spred2, Tgm4, Mbd6, Fat3, Rbl1, Gm3636, Ppp4r4, Sowaha, Nhsl3, Sall3, Shisa7, Klf3, Arl2bp, Atp6v1c2, Sox17, Scube1, Prpf38b, Fbxw2, Sox2,
Nfix, Nrarp, Chka, Ttc14, Gm11960, Itga3, Sox21, Lactb, Ctxnd1, Gm12254, Nefh, Hey2, Ppp3r1, Fam169b, Syt3, Mtmr14, Sim2, Pld5, Tbx18, Slc2a6, Herc3, Tmod1, Gsr, Tbcel, Cadps2,
Phlpp2, Gm5089, Zfp768, Atp2b4, Wnt7a, Tshz1, Ap1s3, Gm17137, Plekhg3, Dock2, Gm13378, Ralgapa2, Dennd2a, Tpst1, Ppard, Nlk, Plxnc1, Chmp4c, Phf21b, Klhl30, Pou3f4, Zbed6, Ninl, Fmn2, Me1

Down-regulated or lower (250):
2610005L07Rik, 9430025C20Rik, A430005L14Rik, Aar2, Abi3bp, Ackr3, Acp5, Acsbg1, Acsl4, Acta1, Ado, AI429214, AI593442, Ak1, Aldh1a3, Ap2m1-ps, Arhgap9, Arl14ep, Aspa, Atp5pb-ps, B3galt4, Bbs5, Bcl2l1, Bmp3, Brinp1,
C9orf72, Ca7, Cacybp, Calb1, Calcrl, Capzb, Cbfa2t2, Ccdc43, Ceacam1, Cfap300, Chchd3, Chodl, Chrng, Cog5, Cyb5d1, Cyp20a1, Cyp39a1, Dctn4, Ddx3y, Dedd, Dennd2d, Dmrt2, Dpysl4, Dusp8, Dync1li1,
Egfem1, Eif2s3y, Elmo2, Elmo3, Erlin1, Faim2, Fam50a, Fancg, Farp2, Fbxw9, Fen1, Fgf14, Fgf5, Fhl1, Fubp3, Gbp9, Gemin4, Gfra3, Ggt5, Gja5, Glb1l2, Glipr2, Gm10193, Gm10241, Gm10481,
Gm10557, Gm12033, Gm12418, Gm12892, Gm13422, Gm13461, Gm13464, Gm13611, Gm14117, Gm14295, Gm16477, Gm17655, Gm18537, Gm21092, Gm3252, Gm3534, Gm3671, Gm43471, Gm44126, Gm44984, Gm5518, Gm6286, Gm7535, Gm8199, Gm8451,
Gm8864, Gm9761, Gnb5, Golga5, Golga7b, Golt1b, Gpam, Gpr20, Gpr85, Grhl3, Gtf2h2, H2ac13, Hemgn, Herpud1, Hexb, Hid1, Ifi47, Il11ra1, Il13ra1, Il17re, Il33, Ilk, Irs1, Itga2, Jazf1,
Kcnab1, Kcnj13, Kcnmb2, Lifr, Lrrc57, Lrriq3, Lysmd3, Lzts1, Mab21l2, Med18, Meis1, Mettl14, Mettl4, Moap1, Mob3a, Mplkipl1, Mrgpre, Ms4a4a, Nat8f4, Ncs1, Ndrg4, Notch2, Nr2e1, Ntrk1, Nup62cl,
Odad3, Ogdh, Olfml2b, Osr2, P2rx3, Pakap, Papolg, Paqr6, Parp3, Pcdha2, Pcdhac2, Pcdhb9, Pcdhga2, Pcdhgb5, Pcdhgc3, Pdgfd, Pdia3, Pheta2, Pik3ap1, Pla2g2c, Pla2g2d, Plk2, Polh, Pou4f3, Ppme1,
Ppp1r15a, Pramel12, Psmd5, Pstpip1, Raet1e, Rbpjl, Rnf14, Rorb, RP24-545I11.1, Rpl17-ps8, Rpl6l, Rpp25, Rrn3, Rwdd2b, Sec23ip, Serac1, Sgcb, Sgta, Sh3glb2, Slc18a2, Slc19a1, Slc19a3, Slc66a1, Slc6a15, Slc6a9,
Slc7a6, Slfn3, Sln, Smpx, Spart, Spcs3, Spef2, Sprtn, Srp54a, Stx11, Sult4a1, Synpr, Tacstd2, Tes3-ps, Tfg, Tll1, Tmeff2, Tmem120a, Tmem170b, Tmem18, Tor1a, Tppp3, Tradd, Tsg101, Tspan12,
Tspyl1, Tstd2, Ttc16, Ttll1, Txnl4b, Umad1, Usp18, Usp37, Vcl, Vmp1, Wif1, Xlr4b, Yme1l1, Zfp143, Zfp202, Zfp273, Zfp422-ps, Zfp438, Zfp52, Zfp781b, Zfp930, Zfp955a, Zfpl1, Zhx3, Zic3

Study: GSE148380
